HEY2 KO MOUSE GSE6526 CREEDSID GENE 1508 DOWN
Mus musculus (genes given as human orthologs), ChEA3 benchmark signatures

Content: genes that go down after a single transcription factor is knocked out, knocked down or overexpressed (GEO study)

Genes (235):
ACKR3, ACTA2, ACTR3, ADAMTS1, ADAMTS9, ADAMTSL3, ADGRG6, AKAP12, ANAPC5, ANGPT2, ANK1, ANKRD50, ANTXR1, ARL4C, ARL5A, ASAH1, ASNS, B2M, BMP4, BMS1, BTF3, CALM2, CAPN2, CAPZA2, CAV2,
CAVIN1, CBX3, CCDC68, CCN2, CCNYL1, CCT5, CD24, CD9, CDC42EP3, CDH11, CDH2, CFL1, CHSY1, CLK1, CLPTM1L, CLU, CNBP, CNKSR3, CNN2, COL14A1, COL1A2, COL2A1, COL6A3, CSRP1, CSRP2,
CTNNA1, CXCL12, DCAF13, DDR2, DDX39B, DEK, DKK3, DPYSL2, DUSP4, EEF1E1, EFHD2, EGR1, EHBP1, EIF3E, ELL2, EMB, EMC2, EMG1, ENAH, ENC1, EP300, ERO1A, F2R, FABP5, FAT1,
FMNL2, FN1, FOXA2, FOXG1, FZD5, GABARAP, GADD45G, GLIPR1, GLRX, GLUD1, GPC6, GRB10, GRN, GSTO1, HACD1, HIPK2, HK2, HMGA2, HNRNPA0, HNRNPF, HNRNPU, HSPD1, ID3, IGFBP2, IGFBP3,
IL33, INPPL1, ITM2B, ITM2C, KBTBD2, KDM3A, KPNA2, LGALS1, LUM, LXN, MARCHF8, MICAL1, MMP2, MOB4, MRPL13, MRPS6, MTARC2, MXRA8, MYC, MYH10, MYL9, MYO10, NAB2, NAE1, NDNF,
NEAT1, NEDD9, NEXN, NFIL3, NFKBIA, NME1, NPM1, NRN1, OAF, OLFML2B, PAM, PAMR1, PAWR, PCBP1, PCBP2, PDCD6, PDCL3, PDGFRB, PFN1, PHB2, PITRM1, PLA2G4A, PLAC8, PLEC, PLPP3,
PLTP, PPA1, PPIA, PPP1R12A, PPP4R2, PRELP, PRRX1, PRSS23, PSMD6, PTMA, PTMS, RAB38, RAP1B, RBM45, RBPJ, RCN3, RHOB, RNF44, RPL10A, RPL19, RPL23A, RPL26, RPL32, RPL37A, RPL7,
RPL8, RPS2, RPS23, RPS24, RPS5, SELENOK, SELENOP, SEMA3C, SERPINB9, SFRP2, SGCE, SGK1, SHISA4, SKAP2, SLC12A2, SLC12A7, SLC24A3, SLC38A1, SLC7A2, SMYD2, SNAI2, SNRNP27, SNRPE, SNRPG, SPCS3,
SPTAN1, SQLE, SRSF5, STMN1, SUMO2, SVIL, TACC2, TAGLN, TCP1, TGFB1I1, TGIF1, THBS1, THSD7A, TIMM17A, TJP1, TMBIM1, TMEM87A, TMSB10, TPM2, TPM4, TPP1, TSC22D1, TUBB2B, TXNDC5, UBA3,
UBE2E3, VCL, VDAC2, VEGFD, VIM, WDR82, YWHAH, YWHAZ, ZFP36L2, ZYX
